Organism: Homo sapiens
Source: CM4AI KOLF21J CRISPRi Gene Perturbation Atlas, Harmonizome

Up-regulated genes (252):
PARK7 AVPR1A TUBB2A YY2 LYZL6 ARMCX2 SLC6A20 LGALS2 KCNK7 TRIM31 DOLK AMER3 ZNF473 ADIRF ZNF396 OR2A5 TAS2R50 PGLYRP2 CDC42BPA NPIPA9 ATP5MJ MAP1LC3C TGM6 CACNA1F THRSP
WFDC9 USP17L7 OR4D9 MEIG1 VSIR GBP2 SMTNL1 GANAB LUC7L C3orf22 PLCL1 CD226 CATSPERZ MST1 PNCK OR5A2 CLIC2 CDKN2A TEX13B MAGIX TXNRD3 CFAP107 TBX10 PAX6 NHLH1
XPNPEP2 CD6 LGALS14 THUMPD3 FAM25G SMIM28 HBZ DSG1 SAPCD1 DLX3 TNS4 SYNE3 ERFL CD177 CPLX3 PRDX4 SLC25A34 SPATC1 C6orf58 ABCC3 KRT86 RAB7B ITIH2 ACSBG2 STRC
CIMIP4 ZNF585A PLIN1 UNC45B NIPAL4 GPR34 PTDSS2 LRRC74A SPATA31C2 SP140L ZNF582 UTS2R LYPD6B SYT5 SDCBP CDKN2B DUSP26 MS4A3 HTR4 SLC16A12 H4C15 TDRD9 SOAT2 PTHLH SERF1A
LARP4 GRAP INHBA DRAM2 TBC1D32 ADH1B KRTAP19-6 NXF3 IER5L PLA2G5 LST1 IL31RA KPNA7 IL17RB ZNF467 SLC23A1 ANK3 ITGAM MZB1 SPAAR SPDYE6 MCHR2 SPMIP8 ANGPTL8 CLCA2
RASA4B HS3ST6 HBG2 TEX46 NRAP KRTAP5-11 TMEM213 KCND2 PIK3R1 GUCY2F IRAG2 TGFBR2 CEP104 NUP210L RHOXF2B CEND1 KCNK4 TMIGD3 EFHB IRGM CBLIF CD69 GATC CRNKL1 HTRA3
MAGEA1 PREPL ZFP1 ACADSB GFRA1 CLEC5A KISS1 AZU1 CYP2C8 GNAT3 AKAP3 AGBL2 HKDC1 LPAR4 KLHL6 SDK1 MAGEB1 SH2D7 GPBAR1 TBK1 CBY3 MYO1H ASIC4 BIRC7 CRTAM
TM7SF2 MARCOL GMNC GJA3 FBXL3 KCND3 SERPINA11 RNF227 CAPN9 AUTS2 RAD51AP2 TRPC7 MRPS18A RUNX1 TMPRSS15 TNFRSF9 PBDC1 POLR2J2 TBC1D3L ZFP28 PCDHGA1 TRIM42 DNAH10 NLGN4X SIX6
TRIM59 ERAP2 DRC1 SLCO2B1 GDF9 MMP20 CSRNP1 NFE2 DPEP2 CPLX4 ATG5 ZNF570 ABCC9 BBS9 RGS8 BAIAP3 KCNS2 DCST1 HK1 ARR3 TBC1D3B SLC2A10 DCDC2B IAPP SLC7A4
ADGRF5 GH2 GYS2 ZNF362 GCKR OAS3 PCDHA3 TRIL RABL6 TRIM33 ACSL5 S100Z SPI1 NUPR1 FAM193A TUBB1 FCMR PRDM7 FOXA2 NECAB1 AQP4 POTEF C2CD4B SLC39A4 KCNA7
UTS2B ZNF436

Silenced gene: EZH1
